Cysteamine (hydrochloride)_NCI-H1573
Homo sapiens, Harmonizome dataset Tahoe Therapeutics Tahoe 100M Perturbation Atlas

Cysteamine (hydrochloride) perturbation in NCI-H1573 cell line (Tahoe Therapeutics)

Set type: drug perturbation
Association: gene-drug perturbation associations by differential expression of gene following drug perturbation
Measurement: gene expression by RNA-seq

Increased expression (100):
GAPDH, FTH1, GPRC5A, SAMD4A, MT2A, TPT1, MCL1, PABPC1, SMAD3, RPS3, RPS8, EXT1, RPLP0, PTMA, RPL37A, EGFR, NFKBIA, FTL, RPL11, LOC112694756, RPL35A, RPLP1, HSP90AA1, EGR1, RPS6,
SLCO4A1, SLTM, EEF2, BACE2, TNFAIP8, RPL8, ARIH1, DTNA, PITPNC1, RPS12, GRB10, RPL37, FOSB, S100P, CSNK1E, SQSTM1, RPL28, EIF1, RPS25, SDC4, SEC61G, CSTB, GRAMD1B, CEMIP, INTS6,
RACK1, RPS19, SRRM2, RPS29, FAM13A, SLC38A2, RPL23, SIK3, RPL31, WASF2, RPS27, TMSB10, DUSP5, DOCK5, PHLDA1, EMP1, RPL30, EEF1G, HLA-B, RPS14, RPL27, CREB5, LAMB3, SMYD3, RPL12,
SHANK2, RAB7A, RPL36, HILPDA, RPS4X, HMGA1, STC1, DENND4A, RPS16, NEDD4L, AFF1, RPL19, MAP3K13, RPS27A, HMGA2, AJAP1, GUK1, RPLP2, ATP1B1, HSPA8, ACTG1, P4HB, CDK2AP2, FOS, CRIM1

Decreased expression (100):
ASPH, TXNRD1, PTPRM, LAMC2, ERO1A, HSP90B1, HSPA5, ITGB1, NAMPT, CEACAM6, STAT1, AHNAK, OSMR, LMO7, ERRFI1, LAMA4, GCLC, SLC7A11, VCL, GBE1, PKM, YWHAZ, TBC1D22A, RBM39, AGAP1,
LRP1B, DNAJC3, HNRNPU, IGFBP5, ZC3H11A, KRT18, PATJ, GPC6, HERC4, AKR1C1, PDLIM5, BRWD3, CAV1, MKI67, DSPP, SCEL, TAS2R14, PDE4D, PPP6R3, CANX, PTPRD, RIMS2, PHLDB2, IGFBP3, BRIP1,
SEMA3C, PGK1, SMG1, PDIA3, DDX17, FRMD4B, FNDC3B, ZMYND8, BBX, ARHGEF12, SEPTIN10, AHR, CLTC, GSK3B, KRT8, BZW1, LANCL2, BIRC6, ANKRD11, MAP7, AFF4, KDM3A, AHNAK2, CTNND1, SUMF1,
TM9SF3, ATP2A2, MATR3, PTGS2, ARHGAP32, ATAD2B, THSD4, HNRNPA2B1, TRIP12, EHBP1, CTNNA1, UGGT2, SEL1L, ZMYM2, HUWE1, ABCC2, DDX5, USP34, PPFIA1, PRKCA, NIPBL, FAAH2, DDX6, AGR2, RIN2
